Organism: Homo sapiens
Source: Harmonizome dataset NIBR DRUG-seq U2OS MoA Box Gene Expression Profiles
Set type: drug perturbation
Association: gene-drug perturbation associations by differential expression of gene following drug perturbation
Measurement: gene expression by RNA-seq

Increased expression (10):
- RHOG (ras homolog family member G)
- TRAPPC1 (trafficking protein particle complex subunit 1)
- TIMP1 (TIMP metallopeptidase inhibitor 1)
- TUBB (tubulin beta class I)
- KRT17 (keratin 17)
- PMEPA1 (prostate transmembrane protein, androgen induced 1)
- RPL18 (ribosomal protein L18)
- HSD17B10 (hydroxysteroid 17-beta dehydrogenase 10)
- HRNR (hornerin)
- THOC6 (THO complex subunit 6)

Decreased expression (13):
RBBP6, ACTL6A, RAP1A, CCNG1, NSMCE3, CD164, XPO1, REXO2, PPP6C, GSDME, GBE1, TOR1AIP1, STK17A

Set: QE-48-NG07_0.01uM
Dose=0.01uM, 2-[4-[2-amino-4-(2-methylpropyl)-5-oxo-4H-imidazol-3-yl]-6-[4-[[4-[2-amino-4-(2-methylpropyl)-5-oxo-4H-imidazol-3-yl]-6-(diaminomethylideneamino)-1,3,5-triazin-2-yl]amino]anilino]-1,3,5-triazin-2-yl]guanidine, NPR1 agonist of the extracellular domain targeting NPR1 (Novartis, 25054688)
Link: https://pubchem.ncbi.nlm.nih.gov/compound/25054688
